BRD-K65108634
Homo sapiens, Harmonizome dataset LINCS L1000 CMAP Chemical Perturbation Consensus Signatures

Set type: small molecule perturbation
Association: gene-small molecule associations by differential expression of gene following small molecule perturbation
Measurement: gene expression by L1000 assay

Increased expression (233):
ARNT2, FRK, NECAP2, CD1E, FAT1, ACO1, SECTM1, SNX13, PTPRF, DCT, ADTRP, SIRT6, H2AC13, FMO5, SLC6A16, TXNRD3, HLA-DRB6, IKBKB, B3GALT5, LYZ, CD44, KRTAP2-4, CD1A, NAA11, HLA-DMA,
IFNA17, MMP20, SLC20A2, GGA2, CALU, H2AC14, NALF2, HAUS5, ITM2C, CNTN5, CLDN7, EFNA4, COL9A3, TREML2, ZNF280A, POM121L9P, CETN2, CBY1, PSAP, ING4, CD209, DNAL4, FAM114A1, MARCO, PEX11A,
LYST, FAM182A, MANBA, IGFBP3, DGKG, LRRFIP2, NAGA, RAMP1, LRRFIP1, NDUFAF3, S100B, DAP3, GAGE1, FGF2, GLCE, FCGBP, LAMB4, HYDIN, GHRH, RHPN1-AS1, QSOX1, DIDO1, PCDHGB6, ABCA7, STX4,
RNF114, TAS2R3, SLC25A20, HLA-DPA1, RETREG1, SOSTDC1, CD1B, H4C1, RAB25, CREB3L2, TYROBP, H2BC9, KIRREL1, FUT2, ATP6V1F, CRAT, MS4A6A, RGS10, IL11, CALCOCO2, KRT9, GLIPR1, FPR3, CLEC10A, DNMT1,
HMGN1, PLEKHA1, TNPO3, ANKRD40CL, TCIRG1, GALT, CPM, HLA-DMB, PMM1, ABCA3, UTP6, LGALS9, IFT27, PSMD1, TUBAL3, ABI3BP, ACSM3, ULBP1, GABRB1, SMO, ODAD2, POLR1C, EDN3, DLX4, CBLIF,
ARHGAP25, GPA33, CTSA, IFNA14, IGSF9B, CLUL1, FAM66D, H2AC8, CALML5, ADAMTS6, SEC23IP, SIGLEC6, LINS1, LTBP4, CLEC4M, ZNF767P, ASB4, DCLK2, FOXN3-AS2, TBXT, COBL, TMEM134, C1QB, LZTFL1, TTC21B,
HLA-DRA, GNG12, H1-5, CHIA, SYNGR2, PAFAH2, KPNA6, ASPH, H1-4, ENTREP3, NXPH4, KRT31, IFNA10, HLA-DQA1, PMEL, TREH, ADAT1, DNAI4, NEU3, DRC9, FCER1G, RPS6KB2, CST6, RSPH14, GRAP2,
RETSAT, ADGRG6, KIR2DL4, TTLL4, TUBGCP2, MIA, SEMA3E, SPINK4, GABPA, ABCG2, C3orf52, LPXN, F8, ACTL8, IFT56, G6PD, KRT34, AP1B1, SSX7, HGSNAT, SLC28A2, CLK2, CLDN4, TYR, OR7E24,
LHFPL2, RASGRF1, ECI2, BLVRB, INSL5, ATP4B, TAX1BP1, BBS4, CIAO3, CIDEA, FUCA1, ADPGK, ATP1B2, WRNIP1, C1QA, ATXN8OS, BAG1, SMARCC1, USP29, GOLGA6A, HIF3A, MAOA, VWA5A, KRT33B, GRIA2,
SGK2, ZSWIM8, AOC2, NXF2, CDK5, LCMT1, SDC3, TAAR2

Decreased expression (233):
AGL SORL1 KRAS VPS13B SPIN1 VPREB1 MARCKS UBXN2B USP22 METTL2B PDCL ZNF443 CDK14 RDH14 UNC45A KCMF1 FXN ADAMTS5 IQSEC1 JRKL CAMKK2 NR1D2 TAF2 EGR1 CTBP1
FAM168A PPP2R2A ENC1 TIMM9 ZNF395 SOCS7 VAPA CEP43 G3BP1 MATN3 TMEM260 TNFAIP6 ALDH7A1 KHDRBS3 CPNE3 SMG1 MEX3C LAMC2 NTAQ1 RNF44 VWA8 GALNT6 USP32P2 SEH1L MCC
PSMD5 NUDT15 TENM4 RB1 RABGAP1 BICRAL TANC2 SOS2 MGAT2 EBAG9 RAP2B GALNT1 ELOC SFPQ DENR LRRC32 MAPK1IP1L HTR1F CHST7 SLITRK5 FAT2 ZMYM2 ASPN SLC25A32 SMYD2
FBXW2 FAF2 MAPK6 WDR43 NHLH2 AGPAT5 DCAF4 PSMG2 DNMT3B DNM1L PIN1P1 SMAD7 ADGRL2 CHD9 RGN TMX1 TSPAN12 VPS13A CHRM3 PTGER2 FZD1 MAPK13 YARS2 DACT1 STS
ABCA11P COL5A1 NINJ2 SH3PXD2A UPK3A MOCS1 TIMCC TRIM29 ZNF410 EPB41L2 SLC12A6 SRPRB APBA3 NUDT4 CKAP2 RAP2A STXBP2 FOXN3 FRMD4B MAP4K5 PLXNC1 RBM12B GUCY1B1 AVIL BCAT1
COL5A2 PACS1 FMNL1 TREM1 TXNL1 CBLB YIPF4 PRSS1 CREBBP DLGAP5 MTDH TGM1 FOSB ZNF706 RAP1A CRISP3 CAMLG TLK1 SCRIB TARS1 SAP30L-AS1 MED13L CRISPLD2 NUP54 CD70
FMR1 NR2C1 DHX15 CDH6 FKTN NSD2 E2F3 ASXL2 C1D CEP295 GMNN GALNT10 CCNG1 KPNA4 RAB14 SLC25A46 DAAM1 TLL2 NAA50 MYL12B TERF1 STRN3 CLDN10 VCAN DHPS
PPL PDGFRB HNRNPA3 BCAT2 ATF2 OMD SYNJ2 FZD4 ADGRE3 GPR135 ZBTB38 AKAP8 EHBP1 BICC1 TBKBP1 GOLPH3 WSB2 DHRS7 USP7 RNF4 WT1 GID4 KRT16 COL10A1 TAGLN
PRMT2IP NAB1 OPA3 SETD6 IPO5 CDK18 GPSM2 PNPLA4 GTF3A DERL1 MEGF9 COX16 FGFBP1 KPNA3 MSH6 ART4 UBR5 AKAP10 PDGFA PPP4R1 FNBP1 RBBP8 PDCD2 PPP3CB COL11A1
ZNF124 ARSL SLC38A1 IL20RA APPL1 PTGER4 MIR600HG IBTK
